# SMARCA1

Organism: Homo sapiens
Source: CM4AI KOLF21J CRISPRi Gene Perturbation Atlas, Harmonizome

Up-regulated genes (271):
IDI2, SEMA3G, CRACDL, DGKD, SNTN, MAB21L2, ANKRD62, MICOS13, ARFGAP3, SLX1A, CD86, SLC22A16, GBP3, COA4, OR13G1, MLN, MUC16, F13B, KLHDC1, KLK4, CD8B, NCF1, PCDHB7, PPP1R14C, MBNL3,
CLMP, GSC2, GJA5, EIF2S3B, CHRND, TMED4, PTPN20, CA9, TMEM207, PMAIP1, BTN3A3, LYLDT1, RNF113B, KLF12, LPO, B4GALT6, ZNF208, H1-8, FAM227A, APBB1IP, CAGE1, OTUD7A, ZNF37A, OR8A1, APOC4,
CDC20, HIGD1B, COLEC10, VCAM1, RAG1, ZNF254, ERAS, JUN, LEP, DPEP2NB, APOL5, ERCC6L, RAMP3, CYP21A2, SPDYE8, ZC2HC1B, RTBDN, CREG2, RCC1L, INKA1, IL11, ZBP1, SEC61A2, RPE65, FAM240A,
ST6GALNAC2, HTR6, NELFE, PABPC1L2B, ABCA10, RPS21, MYMK, TUBA3D, MRPL47, SLC26A9, ZIC1, TFF2, ITPRID1, ADORA3, ANKRD63, IRAK4, ASB4, HTR2A, IL26, RUNX3, ZNF705D, POU3F2, MUCL3, CBLIF, GARIN1A,
MPG, FPR1, MEOX1, MAGEA4, FUT3, CFAP65, LMX1A, NME2, SULT2A1, NWD1, ACTG2, TMEM236, GSG1, LYVE1, KLK2, TTR, RNF225, CATSPERZ, NOTUM, HKDC1, MOGS, FAM90A1, CCDC80, SH2D6, ARR3,
MISP, MSN, TMEM235, ANKRD28, POU2AF1, MYL6, ZNF703, LRRC24, MYBPHL, NPIPB9, MST1, DNAAF1, CEND1, ZNF24, BCL2L13, ENTPD8, TRIM60, AP1S3, CADM4, DSTYK, ATP6V0D1, H2BC1, ITGAE, AKR7A3, GFRA3,
BAHCC1, NANOS2, GTF2A1L, ATG4A, PPP1R14D, CFAP77, KCNK2, TMEM11, RNF212, CITED1, NAT8, CFAP157, PEBP4, LGALS4, PSCA, ASB15, GPRC6A, HSPB9, FBXO40, KLHL30, HHATL, SPATA22, CRIM1, GINS3, IL37,
THTPA, LOC107986837, FPR3, ITLN1, PRSS33, CPHXL2, H4C14, PRKAR1B, BARX2, CCDC17, KLK15, LY6G6D, P2RY8, ASB10, ZNF765, SFR1, WFDC9, CLEC14A, GRM5, CIMIP7, CACNG1, DPPA2, NR1H4, DDX59, C12orf56,
PRKD2, SLC9A3, CCDC89, TBX15, GALNTL5, CHCHD5, NXNL2, OR9H1, ICAM4, TPI1, HLA-DPA1, SGMS2, PJA2, TENT5D, MMADHC, RTP1, NKX6-1, TEDC2, OR51G2, CDC6, FSHR, UCK1, GGT5, NMBR, MYOM3,
MBLAC1, PRR20G, PYGO1, LYZL4, PFDN6, RANBP3L, FAM3D, HCRT, GATA5, ZNF565, CEP57L1, GAST, LRGUK, NAA10, EPCIP, C10orf90, CABCOCO1, USH1G, ITPKA, FGF21, WDR20, F7, CLUL1, RSPO2, KLHL31,
CPB2, MYOM2, CUEDC2, SULT2B1, KCNC2, PPIL3, SCIN, APOBEC3D, SMIM22, ACP7, SLC6A18, GBX2, CDH17, AHR, HSD3B7, OCM, PEAK3, TNFSF4, NANOGP8, ADCY4, IFIT1B
